# CPC013 A549 6H-BRD-K69852452-10.0

Organism: Homo sapiens
Source: Enrichr library LINCS L1000 Chem Pert
Set type: genes differentially expressed after treatment with a drug or compound
Resource: https://clue.io/

Up-regulated or higher (116):
AAGAB, ABCA4, ADAM11, ADCYAP1, AGPAT1, AKIRIN2-AS1, AKR1B1, AMACR, AMDHD2, AOAH, APEH, APOE, APOO, ARHGAP28, ARHGAP33, ARHGAP35, ASB4, ASMTL, ATG12, ATP1B2, ATP6V1D, ATRX, ATXN7L1, AURKA, BBX,
BCL6, BEST2, BIRC2, BLOC1S1, BSPRY, BZW1, C11orf71, C5, CAPRIN2, CASP6, CCDC93, CCND2, CCND3, CD6, CD84, CDHR1, CENPC, CEP170, CEP57, CFH, CLDN7, CLEC4M, COQ8B, CRY2, CSNK2A1,
CSTF1, CSTF2, CTRB2, DBH, DICER1, DLG3, DNAH9, DPM2, EML3, EN1, EPOR, ERG, ERLIN1, ESR1, FOXG1, GAPDH, GARRE1, GM2A, GOSR1, GPC4, GRTP1, GTF2H3, GYS1, HCG4, HEMK1,
HERC6, HIGD1B, HIGD2A, HNF4G, HNRNPH2, HSP90B1, HSPH1, IFT22, IGHM, KAT6A, KNL1, LOC100499177, LOX, MAN2B1, MBNL1, MELK, MMP1, MNAT1, NOP16, NREP, NUSAP1, OR10J1, OTOF, PCLAF, PHGDH,
PLSCR1, PPIB, PPP1R12B, PPP2R5D, PRCP, PRKAG2, PROM1, PTK2B, RER1, SASH3, SBSPON, SOX11, TMEM156, TSPOAP1, YJU2, ZNF586

Down-regulated or lower (69):
BCAR3, DICER1, CALU, ATP8B2, FZD7, ACSF2, RBCK1, ALDOA, CDKN2D, CLEC1B, ABCG1, HLA-DRA, TMEM109, TMEM230, EAPP, NOX4, PPFIBP2, COX7C, NRP1, L1CAM, POP4, GGCX, LDB3, CYLC1, ALDH9A1,
CPA2, ELAVL1, BAIAP3, BNC2, NALF2, NR4A3, DPY19L2P2, GABBR2, NMT1, PLPP3, ABCE1, PTPN22, ITCH, EYA2, P2RY14, IDH3A, AXIN1, APMAP, KNOP1, PREPL, CBLB, EVA1B, PRKCI, ECPAS, DTNB,
DCAF6, PPIA, B4GALT7, LAMA2, KCNA3, PRRC2C, SYNRG, ANO10, TAPT1, GNAT1, OTUB1, YRDC, CASKIN2, TGFBR2, GDF3, SLF2, HMOX1, P2RY2, CDC14B
